Gene list: Methotrexate_HepG2/C3A
Species: Homo sapiens
Database: Harmonizome dataset Tahoe Therapeutics Tahoe 100M Perturbation Atlas
Description: Methotrexate perturbation in HepG2/C3A cell line (Tahoe Therapeutics)
Set type: drug perturbation
Association: gene-drug perturbation associations by differential expression of gene following drug perturbation
Measurement: gene expression by RNA-seq

Increased expression (100):
- SERPINE1 (serpin family E member 1)
- C3 (complement C3)
- DSPP (dentin sialophosphoprotein)
- FN1 (fibronectin 1)
- TF (transferrin)
- ENO1 (enolase 1)
- ERRFI1 (ERBB receptor feedback inhibitor 1)
- SCD (stearoyl-CoA desaturase)
- PCBP2 (poly(rC) binding protein 2)
- HSP90AB1 (heat shock protein 90 alpha family class B member 1)
- PEG3 (paternally expressed 3)
- SPTBN1 (spectrin beta, non-erythrocytic 1)
- AKAP12 (A-kinase anchoring protein 12)
- EML4 (EMAP like 4)
- CP (ceruloplasmin)
- RNASET2 (ribonuclease T2)
- TRIO (trio Rho guanine nucleotide exchange factor)
- P4HA1 (prolyl 4-hydroxylase subunit alpha 1)
- HSP90AA1 (heat shock protein 90 alpha family class A member 1)
- RERE (arginine-glutamic acid dipeptide repeats)
- AFDN (afadin, adherens junction formation factor)
- GPAM (glycerol-3-phosphate acyltransferase, mitochondrial)
- FNDC3B (fibronectin type III domain containing 3B)
- MYH9 (myosin heavy chain 9)
- STAT1 (signal transducer and activator of transcription 1)
- RALGAPA2 (Ral GTPase activating protein catalytic subunit alpha 2)
- SERPINA3 (serpin family A member 3)
- ACSL4 (acyl-CoA synthetase long chain family member 4)
- MAP4K4 (mitogen-activated protein kinase kinase kinase kinase 4)
- INSIG2 (insulin induced gene 2)
- HSPD1 (heat shock protein family D (Hsp60) member 1)
- KDM3A (lysine demethylase 3A)
- RPS18 (ribosomal protein S18)
- DLC1 (DLC1 Rho GTPase activating protein)
- IGF2BP2 (insulin like growth factor 2 mRNA binding protein 2)
- AMBP (alpha-1-microglobulin/bikunin precursor)
- PTTG1IP (PTTG1 interacting protein)
- LRRTM4 (leucine rich repeat transmembrane neuronal 4)
- RNF213 (ring finger protein 213)
- APOB (apolipoprotein B)
- SORL1 (sortilin related receptor 1)
- ACSL3 (acyl-CoA synthetase long chain family member 3)
- EIF3A (eukaryotic translation initiation factor 3 subunit A)
- CPE (carboxypeptidase E)
- MSI2 (musashi RNA binding protein 2)
- NPAS2 (neuronal PAS domain protein 2)
- GPC3 (glypican 3)
- RPL3 (ribosomal protein L3)
- CD46 (CD46 molecule)
- PGK1 (phosphoglycerate kinase 1)
- HSP90B1 (heat shock protein 90 beta family member 1)
- CSDE1 (cold shock domain containing E1)
- RIGI (RNA sensor RIG-I)
- IGF1R (insulin like growth factor 1 receptor)
- PTPRF (protein tyrosine phosphatase receptor type F)
- ATP1B1 (ATPase Na+/K+ transporting subunit beta 1)
- TGFBI (transforming growth factor beta induced)
- EIF2AK2 (eukaryotic translation initiation factor 2 alpha kinase 2)
- MAN1A1 (mannosidase alpha class 1A member 1)
- NFE2L1 (NFE2 like bZIP transcription factor 1)
- HIF1A (hypoxia inducible factor 1 subunit alpha)
- DDIT4 (DNA damage inducible transcript 4)
- TM4SF1 (transmembrane 4 L six family member 1)
- RB1CC1 (RB1 inducible coiled-coil 1)
- PAPOLA (poly(A) polymerase alpha)
- PICALM (phosphatidylinositol binding clathrin assembly protein)
- KTN1 (kinectin 1)
- ATRN (attractin)
- MX2 (MX dynamin like GTPase 2)
- ICAM1 (intercellular adhesion molecule 1)
- ATP1A4 (ATPase Na+/K+ transporting subunit alpha 4)
- LYZ (lysozyme)
- SESTD1 (SEC14 and spectrin domain containing 1)
- RUNX1 (RUNX family transcription factor 1)
- SLC2A3 (solute carrier family 2 member 3)
- CTNNB1 (catenin beta 1)
- PLA2G2A (phospholipase A2 group IIA)
- IFI6 (interferon alpha inducible protein 6)
- CAPZB (capping actin protein of muscle Z-line subunit beta)
- TMEM181 (transmembrane protein 181)
- DSCAM (DS cell adhesion molecule)
- KMT2C (lysine methyltransferase 2C)
- DHFR (dihydrofolate reductase)
- PTMA (prothymosin alpha)
- SCAF11 (SR-related CTD associated factor 11)
- LDHA (lactate dehydrogenase A)
- HLF (HLF transcription factor, PAR bZIP family member)
- SCN9A (sodium voltage-gated channel alpha subunit 9)
- DNAJC5 (DnaJ heat shock protein family (Hsp40) member C5)
- CALR (calreticulin)
- APP (amyloid beta precursor protein)
- APOE (apolipoprotein E)
- WDFY2 (WD repeat and FYVE domain containing 2)
- VPS54 (VPS54 subunit of GARP complex)
- DDX3Y (DEAD-box helicase 3 Y-linked)
- EIF4B (eukaryotic translation initiation factor 4B)
- ITPR2 (inositol 1,4,5-trisphosphate receptor type 2)
- UBC (ubiquitin C)
- HNRNPA2B1 (heterogeneous nuclear ribonucleoprotein A2/B1)
- YES1 (YES proto-oncogene 1, Src family tyrosine kinase)

Decreased expression (100):
MT2A, IGF2, IGFBP1, GAPDH, SERPINA1, RPS6, RPLP1, RPLP2, SLC38A2, RPS8, PLCB1, FTL, RPL37A, SVIL, RPS24, RPL11, RPL35A, RPS23, RPL34, RPS19, JMJD1C, RPS12, DHRS2, GOLGB1, RPL19,
RPS16, RPL26, GBE1, FAM107B, CCL20, RPS10, TIMP1, RPL5, EPAS1, ITGA2, CRY1, ACTG1, IER3, RPL17-C18orf32, SNTB1, RPL28, RPS20, RPL7A, TNFSF14, RPL23, RPS25, PDLIM5, AGAP1, ERN1, RPS15,
RPL38, LOC112694756, CPEB4, RPL10A, CRIM1, JAG1, TPT1, TM9SF3, RPL30, ANXA5, MAP1LC3B, CCDC88A, MALRD1, PRAG1, HM13, RPLP0, RAB1A, STK17A, APOA2, RPS27A, HIVEP2, RPL9, RPL12, RPS21, LCOR,
CSGALNACT2, RAB22A, RPL36A, RPL4, ID1, RPS17, RPL32, TSC22D2, ZNF451, YAP1, ATF6, USP15, N4BP2L2, EXOC6B, PSME4, REV3L, MAP3K2, SERTAD2, ABTB2, RACK1, AAK1, NCOA2, RNASEH2A, RPL7, RPS14
